# Tet1 (DataSet_11_249)

Organism: Mus musculus
Source: KnockTF
Method: differential expression after knockdown or knockout of a transcription factor or cofactor; direction is not given

Most changed genes, in the source's order (200):
Itga1, Aldh1l1, Phka1, Gspt2, Mical3, Pid1, Svep1, A630019I02Rik, Bbs7, Adh7, Plcb1, Saa1, Saa3, Pls3, Htra1, Plin1, Hexa, Ublcp1, Cacng4, Vcan, Dse, Ms4a4c, Ctsf, Ifi44, Capn9,
Batf2, Lgmn, Gpr85, Adgb, Ca13, Lmna, 2510009E07Rik, Slc13a3, Myzap, Cyp4a12b, Mir1905, Oas1h, Trpm6, Ptpro, Homer2, Abca9, Col6a6, P2ry12, Nuak1, Gpnmb, Lgals3, Pcdh7, Abca8a, Smoc1, Tbxa2r,
Gja1, Ms4a7, Gja5, Ptprg, Ccdc90b, Gem, Fabp4, Gng11, Clec4a1, Tgm3, Gm5111, Pyroxd2, Spsb1, Pdgfra, Arhgap42, Mycn, Clec4a3, Shisa2, Oasl2, Tnfrsf11a, Onecut2, Glipr1l1, Ctsk, Clnk, Serpine1,
Gimap4, Gad1, 1500009L16Rik, Cacna1d, Cfhr2, Cyb561, Ms4a6c, Mafb, Olfm4, Dmpk, Myo7a, Nsg2, Atp9a, Cd86, Rab39a, Cpeb3, Fgf1, Pmp22, Siglec1, Or4e2, Nicol1, Matn1, Fmn1, Shank3, Myl10,
Pgap1, Ifi202b, Eya2, Ca3, Cfh, Pglyrp2, C1qc, Ms4a6d, Gbgt1, Arhgef37, Arhgap22, Zc3h12d, Tnfsf4, Eepd1, Ly86, 2610203C22Rik, Cdh17, Pear1, Gm3500, Kcnn3, Akr1b7, Ltf, Stox2, Psg17, Mir18,
Mir17, Sgip1, Itk, Irak3, A330049N07Rik, Ccl5, Ceacam10, F9, Cmtm1, Tal1, Ankrd55, Gfi1b, Nacad, Gpr183, Tdrkh, Tmc3, Glis2, Rec8, Hemgn, Armcx6, Serpinb9d, Ace, Ms4a6b, Kcnk13, Sema7a,
Ctsh, Clec9a, Tlr7, Cttnbp2nl, Rnf128, Clu, Kcnh2, Ephb6, Gm3558, Slc36a4, Gm3696, Prss30, Arhgap24, Pdcd1, Gzmb, Bhlhe41, Mgmt, St18, Mmp13, Ms4a4b, P4htm, Cd96, Lynx1, Ccdc146, Podnl1,
Apol10b, Frmd4b, Ifi27l2a, Gbp6, Ambp, Kcnk5, Sdc1, Treml1, Mir92-1, Elavl2, Lrrn4, Chst13, Slc22a4, Gm2897, Dusp9, Eda2r, Fzd2, Apobec1, Gpr34, Mir20a, Ikzf4, Rundc3b, Tgfbi, Tlr12, Csf1r
